# CPC006 VCAP 6H-niclosamide-10.0

Organism: Homo sapiens
Source: Enrichr library LINCS L1000 Chem Pert
Set type: genes differentially expressed after treatment with a drug or compound
Resource: https://clue.io/

Up-regulated or higher (121):
DSC2, OGT, ANP32A, PPARG, CASP10, C2CD5, DNAH9, GOLGB1, CSHL1, PLXDC1, GRID2, CHRDL1, ACTB, CFAP45, TAF4, C11orf71, DNMT3L, DBH, MVB12B, EP400, C5, MNAT1, SMYD3, ERLIN1, NOTCH1,
ATP11A, ABCD3, B9D2, PLXNA1, TRIM13, GREM2, COL8A2, STXBP2, H4C3, AP2S1, CUL9, IL15, SNCA, CAPN10, BCAT2, EPOR, CTF1, FOXRED2, AICDA, CLPX, DUSP22, NPHP4, MAIP1, JUN, CBLL1,
PRPH, COL1A1, MAP7D1, EDEM2, ADAM10, IFI44L, CHRNA9, ABI2, ERVMER34-1, ID4, AAK1, FERMT2, MELK, AKR1C2, FZD8, TAOK2, RRP8, ATF4, PLA2G2E, SLC27A3, DNTTIP2, LILRB3, SORBS3, DYNC2LI1, EEF1E1,
BCR, RFX1, ABR, CA14, ASRGL1, CDH3, NPRL3, CSGALNACT2, ABL1, CRISP1, CEP72, RBM15B, DSG2, APOE, ATP8A1, CDHR1, CBFA2T2, SLC30A10, NAXD, CD40, NEU2, CCL25, DCAF10, ADH5, NTRK2,
STX1A, DLGAP4, HIGD1B, KIF5C, FOXC2, CYLD, BET1, FBXL12, CEP104, BTBD2, SYK, DOCK6, AURKA, HFE, CYP2J2, IPPK, BATF, JPT2, ELF5, GNB5, EIF1AX

Down-regulated or lower (72):
ARNT, COLGALT2, RNMT, DOC2B, HOXD10, EED, DPP6, QTGAL, ATP2C1, LOX, CEP85, FZD7, EGFL6, PDE4DIP, RFX5, FAM149A, KEAP1, ITFG1, PLCB3, ARMH3, ATXN7L1, NRAS, ATXN2L, SUV39H1, CNOT4,
FAM234B, MTCL1, FKBP14, KCNS3, AGGF1, IL21R, ATRX, SMNDC1, LPGAT1, NOP14-AS1, GAL, TIMM9, CLPTM1, FOXO1, ATP8B4, NUP160, AHNAK, CUL3, SATB1, ACOX1, FLJ11292, FGFR3, ABCB6, ARL1, CCL22,
ELP5, CMA1, ACOT7, ELF4, TDRD3, GABRR2, CPNE6, ATP5MJ, REEP5, APOOL, CREBL2, SESN1, ALX4, CTSD, ACTL7A, CHST3, LINC00652, COPB2, SERPINA6, TOR1A, CD164, CSRP2
